Organism: Homo sapiens
Source: Enrichr library HDSigDB Human 2021
Set type: gene signatures collected for Huntington's disease research
Resource: https://www.hdinhd.org/

Genes (1592):
APOC1, PSG6, BAMBI, NCOR2, FAM227B, FREM3, PSG8, TM6SF2, CSMD3, NOSTRIN, MNDA, SEBOX, NDUFB8, PCDHB10, ZNF800, TMEM74, KMT2A, ZNF248, PCDHB9, PDE6H, PPP1R3B, RERE, BLM, ERFE, TOMM6,
CREG1, IGFLR1, GLCCI1, IQCK, LGALS9C, BDP1, NDUFV3, ITPRIPL1, HIGD1B, E2F2, H2BC7, SRGN, QKI, ZNF718, CCDC59, DCTD, NBEAL1, HTR2B, LEF1, ZNF160, RCC2, SAP25, FRAT2, BPTF, PLEKHA5,
ZNF595, CECR2, PCDHB12, KHNYN, DCTPP1, CLDN8, NDUFA12, UNC80, CAAP1, EIF3K, FAR2, GYPE, HIF3A, ANKEF1, LEO1, MRPS2, SH3RF3, LNPEP, HOXC5, COL18A1, TRPV4, KLF5, ZFHX3, STARD6, PALMD,
PMP22, IL33, YBX3, PTRHD1, ANGPT4, BLOC1S1, ERCC1, SPRY2, NUDT3, GPR75, EPAS1, REV3L, RASGEF1B, RBM38, RIMS2, ZNF746, TBX6, LCA5L, CFP, HGS, PYY3, PRIMA1, CRYAB, ARPP21, ZDBF2,
CDKL5, KANSL1L, BARHL1, LCP2, ALAS2, OSCAR, DCBLD2, ATP13A5, LRBA, GIN1, SACK1D, ZGRF1, KRT7, TREX1, CD180, IRS1, SGCD, NCOR1, POLR2C, ZC3H6, DNAJC4, GYPA, ALMS1, HPGD, CAPS2,
TAL2, ANXA11, IFITM10, DMRTC1, CRAT, ARL10, YLPM1, HCFC1R1, DYNLRB1, TRMT112, PLN, PCDHGA6, ZNF644, AQP11, TMSB10, ZMYM2, MT-ND5, RBM4, PENK, EIF4A2, SNED1, RTP3, MMP16, DAP, XPNPEP2,
SLC35A1, CST3, RBP1, TCF7, TP53BP2, TGFA, NAA38, PCDHB5, SLC27A6, PCDHGA10, ASH1L, DENND2B, NPAT, COL8A1, KLF3, RREB1, GRIK2, GNAI2, HBA2, NFIX, CALD1, ASTE1, NDST2, PIK3C2A, CEP72,
PYY, MYO16, CAT, PDE6A, MAOB, SIGLEC6, CAMTA1, SLC13A1, SHQ1, YIF1B, CNOT3, KCNJ16, POLR1G, H2AC18, SLC35G2, KCNS2, CRTAM, ZNF493, TMEM35B, DCLRE1C, ZNF728, CAMK4, TZMP1, PTCHD1, UNC5C,
ANGPTL3, KTN1, ESRP1, H2BC10, RBIS, RHPN2, LRCH3, GNG5B, PPP1R3E, ICAM5, PTPRM, CHDH, ZDHHC21, LRRIQ1, MGA, TXLNG, ZNF107, ZNF880, TMEM160, GRK1, NRG3, KMT2C, PSG9, METTL23, CAPZB,
ERI1, DYNLL2, HELB, ENG, ZKSCAN4, ZBED3, CCK, MRPL30, CCNB1, H3C14, SLCO1B1, MYOCD, RBM14, METTL27, MMAA, LRRC58, DLX3, AJAP1, PAIP1, RRAS, APRT, MUCL3, RTL8B, LRRC39, COL8A2,
EFNA1, SHLD2, POLQ, BTBD16, COX6C, ACADM, FOXQ1, GCM1, RAMP2, FBRSL1, NDNF, AGPAT2, PTPRD, ZNF136, HIPK2, ELK4, CEP112, DZIP1, SYN3, SLC45A3, SHC3, GLIS1, MLIP, BMP7, CEP290,
SPATA9, CENPE, CALM1, N4BP2L2, EPX, CEP85L, KLC3, PDS5A, FAT3, AXIN2, ZNF280C, FAM186B, PCDHB8, CREB3L1, CORIN, MRPS15, IL20RB, RBM33, JMJD1C, RTL1, TYMS, ONECUT2, NEFH, RAB5IF, DLD,
SOX7, NKAIN3, GPX3, ERBIN, CDCA2, ACE, ESRRA, CYB5R2, PCNT, FAM228B, ZKSCAN1, DDTL, NBEA, SPACA6, DCC, CHCHD10, NASP, ZMIZ1, GSTA1, NRXN3, CCDC121, PCLO, ZIC5, H2BC4, TEX15,
EXO1, VPS25, H3C13, GLI3, SPEF1, IFT43, SP2, ARL8B, CES2, ARHGAP6, MFSD11, CORO6, IDUA, ZNF267, ABCB1, SMOC1, RASL11A, SEMA6A, DPF1, EVI2B, NUDT21, PCDHB11, ITGBL1, OR51E1, ZGPAT,
TRA2A, NXPE2, ETAA1, SATB2, ASXL3, PDE3A, ANKDD1B, RTN4R, CD248, P4HA3, OLIG2, UPF2, LMO2, DMRTB1, S100A6, NCOA6, F8, MMRN1, PSG7, PLA2R1, CMAHP, CARD19, RAD54L, GATAD2B, CCSER1,
CORO1B, BEX2, R3HDM1, CLOCK, MYLK4, FAM89B, PPP1R17, TANC2, WHAMM, RPUSD1, KIF15, CFAP77, AKAP5, BEX1, GABRA6, TMEM60, SLC35F4, SERPINA10, NCOA1, SRCAP, CCDC15, DEXI, FAM135A, MS4A4A, EGR3,
EGR2, SYNE1, SYCP3, TRPM1, CARTPT, UBN2, CD72, GJA1, TAGLN2, KLHL10, OCSTAMP, VCAN, CCL13, PPA2, ADGRF5, AKAP10, FAM177A1, RPS27, CLEC4C, RTL8A, ZFP37, ZMAT1, GPR88, NEB, PLEC,
XRCC3, ZNF444, EXOC6, LIX1L, EGR1, NDUFAF4, CNTN4, H2BC6, C5AR1, RING1, HMCN1, LAMTOR3, PCDHA7, RBM14-RBM4, RPL28, PCM1, AFF2, RUNX2, EOLA1, LBHD1, PPP1R1B, SSH2, PAPOLB, ZNF729, IRAK3,
XKR6, RORB, NFKBIA, SHPRH, GPR171, TEK, PTCHD4, PCDHA8, RNF43, GRPR, NAB1, MAP1B, ZNF592, TM2D1, HMGA1, BRCA2, FN1, YPEL3, RPL27, TBC1D19, HDAC9, HS3ST3A1, SHANK1, ADGRE2, PSMG4,
BTBD1, SH3PXD2B, BAZ1A, HECW1, SPINT2, THOC7, RTCA, RESF1, NEUROD1, NLGN1, TNS3, SLFN12, BNIP5, PCDHA9, ALG11, RPGRIP1, ADGRL4, PHF14, CEACAM6, ACER2, MARCHF11, TBCK, CD300LB, TOX2, MAMLD1,
HSPA1L, SMARCA1, VSTM4, LACTBL1, WDCP, BICD1, GDF10, CLTC, TDRD9, H2AC8, MTRFR, HTR2A, TIRAP, UQCRB, SYT10, LAMA4, HBA1, KLF2, TEDDM1, TEX47, PGLYRP1, KCNB2, SEC11C, CNKSR2, LTF,
DGKA, SOX21, COPS9, NF1, TUBGCP2, DDX3Y, TRMT1L, CDK12, TFG, HS6ST3, PRR15L, EP300, SNAPC3, NPY, CENPV, CPOX, SPATA31D1, ATF2, EPYC, OSMR, GABRR2, CDK2AP2, ITGA1, TMEM150B, ABCC9,
STK32A, PTGES3L, ZNF182, ZNRF3, TSPAN18, AKIRIN2, SP140, TTN, CCDC169, IFITM1, CENPF, BST2, ANKRD34B, PPIC, CAMK2N2, PLAGL1, LYRM1, MYLK, CISD3, SELENOF, MBD5, ROBO4, CD24, SPATA7, PHF21B,
RASA2, H2BC11, HBQ1, CPA4, ACOT2, SLCO1B3, CD79A, ATAT1, GSTA2, LRRC19, NR4A2, PLAC9, TLCD3A, ZBTB20, SLC29A3, ANKIB1, BSN, DMRT3, NTF4, ZXDC, GADD45GIP1, FAM135B, ATP8A2, SASS6, XKR4,
REV1, CFAP300, EFNA2, CENPX, ZNF488, TIMM8B, CNTN5, PTPRB, FAM221B, PWP2, ZNF750, BNC2, PCDHGB8P, FDX2, QRICH1, PDGFA, ATP11C, DCST1, UTP14A, EBF1, PARD3B, HSD3B2, ELF2, MAML2, VEGFB,
RPL4, CSNK2A2IP, FXYD2, SETDB2, COX6A1, CSNK2B, SLC22A8, ZNF429, FIGN, CBR1, LENG9, INO80D, ARG2, LIN28A, SLURP1, PTGFRN, CBLL1, ORC6, PRR36, CA4, GNG5, HIF1A, KMT5A, ZNF333, SLAMF7,
WDR44, SLFN12L, ACSS3, TENM4, USP50, CDK6, H2AC4, CEP295, VAT1, CEACAM1, TG, TASL, ERBB4, GNB5, RTL8C, MT-ND6, NDUFC1, TRAM2, ADAMTS6, LSM2, EXOC4, FBXO4, DNAH11, COCH, NTSR2,
DOK1, PODXL, PMS1, KCNIP3, ZNF362, SERTM2, KCNH7, ANKRD34C, SHISA7, MMP13, ASCC3, METTL21C, CBL, PRDM5, CNTNAP2, SVEP1, GNAT1, ATP5PD, RGS19, NEXN, ZWINT, H3C15, KCNH5, NCAM1, RHPN2P1,
HSPB1, HIVEP3, TTC9B, LGR5, GPR139, CRB2, PCDHGA7, SNAI2, CPEB2, ATR, PRR16, IL2, POLR2A, CLEC4A, ANKRD12, GABRB1, TSR3, APC, PSG1, HMGB1, SRSF5, ONECUT3, PSG3, C1QL1, PAIP2,
LIN54, FAM120C, APPL2, MTCL2, CXCR2, ANKRD17, KIN, RNF180, NDUFAB1, BHLHA15, TRIM40, LY9, ZFR, PCDHB6, ANKHD1, DIAPH3, TKTL2, IL16, NMUR2, TAOK1, FBXO25, CEACAM21, ICAM2, S100A11, STAG1,
MKI67, TNS2, SAP30L, ANKHD1-EIF4EBP3, TRIM59, CCL11, HAS2, IFT70B, RPL19, PAPOLA, SYP, FAM178B, SMPX, CARD11, DUOXA1, IL36G, DLX6, UBA52, CCER2, FXYD5, MRPS24, ENPP2, PLEKHN1, R3HDM2, GINS2,
SEPTIN1, MAPK6, HOXB4, CNOT4, FBN2, PPARGC1A, ATAD2B, EBNA1BP2, TLCD2, USH2A, CARMIL1, CFB, ANO3, ZNF804B, RALGAPA1, FAM50A, ZNF287, BCL2L15, TET1, REEP6, NFAT5, LYSMD2, SLC26A1, ADAMTS3, ZKSCAN3,
RIF1, HOXB7, CFAP69, UXS1, BRWD3, TCEAL1, TMEM108, H1-4, RPL30, KLF4, GPR151, PCP2, PIP4K2C, PEMT, TOX, NCKAP5, SNX3, THEMIS, TRIOBP, IGFBP7, PCDH9, ALAS1, LRRC17, GAB3, DCDC2C,
SI, LTBP1, POLR2D, MARCHF4, MINAR1, ZBTB6, ANKRD29, PAM, PDE8A, CALB1, RAB4A, GLTP, INKA1, SIMC1, CCDC18, SCN2B, SOCS7, RFX7, ARID5B, FBXL22, SIGLEC1, COMTD1, IL15RA, TRAPPC3, CMTM5,
PDAP1, GGH, CD300LD, LSM5, NSG2, RAPH1, ZNF398, TRNP1, ERC1, PRXL2A, LRTM1, TM4SF20, SHANK2, DCP1A, UBC, MMACHC, SCML2, HSD3B1, MPC2, MALSU1, EZHIP, BICRA, LSM7, ZFYVE1, CCR10,
NDUFS8, SYCP2, ZDHHC22, KCNG1, TFAP2A, VSIG8, METTL21EP, CEACAM5, ZNF652, NMRK1, PPARGC1B, GCNT7, ZNF235, HHEX, PIK3AP1, SLAIN1, STK10, FLT1, OVOL1, HYPK, MCIDAS, LSM1, VEZF1, MT-CYB, NDST3,
SPDYA, RAD52, SYNE2, HS3ST3B1, CEP20, PTTG3P, GABBR2, CHERP, PLD6, CRAMP1, ARID2, ZNF865, HYKK, PYHIN1, CCNK, ZNF169, DCXR, KMT2E, IFITM3, PDZD9, KIAA1549L, CD209, PTGER1, GP1BB, CTNNA3,
PCBD2, NFKBIB, MAP3K8, DPYSL2, ACD, ABI3BP, TIPARP, HSPB6, XPA, SPTA1, RPA1, AMD1, GNAI1, PLCB4, CSMD2, PRICKLE4, FOXF2, ZNF580, CMYA5, ZNF784, FOXD1, TMEM150A, PRPF40A, PABPC5, ZFP2,
CALR4P, VPS13B, DR1, CAVIN4, RPS27L, KLF6, SCN8A, CEBPD, WASL, EFCAB15P, RAB7B, DHDH, FGFR4, NFKBID, CCDC171, SRPX, OTOS, GRN, NFATC3, FAT4, MTX1, BMI1, IER5L, FANCM, SELENOV,
GPR4, SH3BGRL3, WWTR1, GALNT10, SLC13A5, ITGA10, PTTG2, SWT1, GPS2, HNF1B, SELPLG, LRRC7, PCF11, ZBTB8B, CDH12, GPRIN3, RDH5, FOXN3, ARHGEF18, RPL18A, MCC, ZNF609, QSER1, MAN1B1, IL18,
PTK2B, PCDHGB1, TAC3, TACR1, ZSCAN10, SRM, GNG3, TMPRSS11D, PTTG1, CD33, ADGRE5, ZNF726, HACD1, ACOT13, SCAPER, MS4A4E, AKAP9, DALRD3, GPR63, GPR82, PITPNB, UBALD1, TRIM6, CYYR1, OR52W1,
SOX18, ARHGAP21, ZNF716, VPS13C, GRAP, NOTUM, NFIA, CYSTM1, FGF10, MT-ND2, SORBS2, EMCN, LCOR, IFT70A, DNTTIP2, HSPB7, ABCC2, HES3, ZBED6, CBLL2, PRDM9, NUFIP2, PROB1, GAMT, IDH3G,
FA2H, NAV1, SMAP1, NIPBL, GPC6, VKORC1, BLOC1S4, CD68, ZFAND5, ARGLU1, TMA7B, OIP5, HOXA5, ZNF708, FEM1A, GSTA5, MPP4, VAX2, PRL, CDH3, SMC3, G6PC3, POGZ, SLC5A12, GLIS3,
FSTL4, MT-CO2, FKBP9, VGF, ZMAT2, PTPN22, PHYKPL, TENT2, REL, ZNF732, EPHX4, C2CD4D, SLITRK3, SELP, PDE5A, CENATAC, PLA2G5, OSTC, SH2D3C, ELAVL4, FLI1, PRDM8, NDUFS7, SMAD4, GSTP1,
NAT8B, GTPBP2, GRAPL, NTM, EFCAB5, ZNF490, FOXO4, NCF4, ZNF407, PCDH11X, NPAS4, DLL4, ZNF526, SAP130, SLC6A20, GNG13, RPL21, MTFR2, ZNF804A, PDE6G, DCAKD, PRKDC, POU3F2, COMMD3-BMI1, SETD2,
SERPINB1, PRKAR1A, MORN2, PP2D1, TJP3, THOC2, MRPL54, ADNP, NCAPH, RNF111, ZNF711, MEST, RGS14, TMPRSS4, NUP43, STAP2, HCN1, DAPK3, SNAP91, WNK1, IRAK1BP1, PHF6, PSG4, CR2, CD93,
ATP5IF1, ALG3, EPHA6, GPR183, ZNF90, MMS22L, PRRC2C, RGS5, SLC7A15P, GUCY1A2, ATAD2, GPD1, SNRPE, EXPH5, ZCRB1, ESYT2, ZNF665, RUNX1T1, SAG, PCDH11Y, DDX3X, CXCR1, FER, UBE2E1, ADAMTS12,
VPS37A, HELZ, DMXL2, HRCT1, FBXL16, TRPC5, MRPL34, ASXL2, MICALL2, NPAS2, MPIG6B, FGD4, PRELID1, MAGEB16, PPP3R2, ZNF91, SEMA5A, H1-3, CSMD1, LY96, ALKBH6, PIBF1, KNL1, CETN2, HTR5A,
ADGRL3, WIPF3, SLCO6A1, RPL37, MYH7, NPTX1, ATP10A, PCDH12, P2RY12, CPEB4, NUAK1, EPB41L4B, SP100, ASAP2, SPRYD3, ITPA, RRBP1, POU4F1, THPO, DST, FILIP1L, ZNF347, CCL8, PCBP3, CEP295NL,
POLR2I, STEAP3, MYH11, ANGPT1, H2AC20, MED26, HOXB5, RARA, PROSER1, MMRN2, ZNF608, DENND1B, QTRT2, PRDM7, PABPC1L, SEC24A, YKT6, MOAP1, PAX2, CYP24A1, SNTG1, UBB, SLC26A3, FYB2, DYNLL1,
HMGCS1, ARFGEF3, RPS19BP1, OR10AD1, SEC24B, CDKN1B, NCAPG, USF3, RPP40, PF4V1, ATG12, FHL2, SRGAP1, NRG1, STX19, SLC60A2, HIVEP1, CYB5D1, ETV5, APBB2, CASKIN2, PLPP3, CBLN3, EOLA2, NEUROD2,
PWWP2A, IL18BP, PTN, H2BC8, TSHZ2, MBNL1, CYTH4, SFRP5, RANBP9, SCAND1, SERPINB11, ADORA2A, DGKH, HERPUD2, LGALS9, GRIN2B, IFITM2, IGF2BP3, TAF9, LTBP2, RPL14, CFAP126, FOXJ3, COX8A, MFAP3,
CBFA2T3, CFAP47, TEAD4, PPBP, ADIPOR2, NR4A1, FBXL19, DDI1, CDCA4, NSMCE4A, SOX12, FMN1, RAB5A, SSC5D, USP2, GPR162, KCNA2, HMX2, RYR1, TMEM254, ATXN2, CHIC1, ATN1, ISCU, RP9,
RPS20, PCGF6, KRTCAP2, SEPTIN2, WDR89, CFAP46, BARHL2, IQSEC1, CHORDC1, MAST4, MYL9, RIC8B, SLC38A6, CATSPERE, LXN, CDR1, FAM193A, H2BC5, HES7, IL12A, LRRC75A, BCL2L14, PTPRQ, RAD50, UTP14C,
DMRTC1B, ARHGEF33, ATG10, LRCH4, PCDHB13, POM121C, ENC1, WFIKKN1, ABHD14A, ZNF878, DTNB, PCLAF, GDE1, EMX1, AOC3, AGBL1, PSMA2, LRRC43, ABRA, ATRX, CCND3, POM121, ZFP14, ZNF117, SCG5,
CNTLN, ACOT1, UQCRQ, GCHFR, LRP1B, SYN1, EIF5B, SMTN, ZNF208, ADH1B, C1QL4, ELOB, GABRG3, ONECUT1, GIGYF2, ZNF511, MAT2A, CCDC74A, BOD1L1, RPL10A, GOLM2, CCDC183, CATSPERZ, PCDHA6, NETO2,
DARS1, KLHL17, CNTRL, PPIE, CACNG3, TTC21A, SLC17A7, FOXP1, ID1, E2F8, CCN3, ARID1A, BOLA3, OPN4, CREB5, PNPLA2, MCMBP, ETHE1, TP63, TSPEAR, PXK, ZNF274, SFR1, WFDC1, CENPU,
TRPV3, DNAJC24, ZNF382, GFY, HOXB6, APEX2, LAMP2, SIGLECL1, LPP, NRXN1, CD300LF, UIMC1, IL11RA, H2BC21, SLC8A1, SPATA31F3, XKRX, LGALS9B, NAV2, HSD17B2, PACC1, HMGCL, CEACAM7, CD28, LINGO2,
RGS1, ZEB1, BASP1, WBP1, TCP11L1, FZD3, PIK3R5, GYPB, NAT8, ELP3, FASLG, ITPR1, PCDHB7, ELOF1, NUP214, CCDC66, F2RL2, ZNF99, KLF12, IGSF9B, HLX, ZNF292, CEP350, CCDC141, CACNA1F,
EPB41L5, BMP2K, EVA1B, FGF23, SIGLEC24P, IQCJ, UQCR10, POU6F2, SLC19A3, FAM186A, ADH1A, SLCO1B7, SPTBN1, CHD7, CTXN3, NPAS3, SELENOM, ZNF600, PTGDS, ERC2, RPRD2, PPP1R1A, FOXC1, GSTA3, FRAT1,
CCDC28B, CCDC74B, GSDMA, PF4, NTSR1, STK3, SFT2D2, NGB, GAS2L3, ZNF112, FTH1, PLP1, TMA7, KIF24, ENTR1, CEP162, TRIM72, NAGA, EP400, BRI3, NEDD9, U2AF2, BMPR2, PEAK1, GAL,
ABCA8, DEPDC1B, ZFHX4, ZNF418, IDO2, GRIN2A, LST1, MRTFB, MAP3K7CL, UBE3D, ADH1C, SS18L2, NUP98, CREBBP, GNAS, FUT9, PARP2, LCTL, BAZ2B, NDUFAF6, COX7C, SP140L, STRN3, ZNF281, CRIPT,
GOLGB1, NAALAD2, CPA6, MDGA2, TET2, FAT2, CHN2, ACTB, DCDC2B, PAX8, MT-ND4L, LY6G6E, HSPD1, POM121B, TRPM6, OSGEPL1, TBC1D8, CDKAL1, NDST4, ACTA2, SSTR1, H2BC13, DHTKD1, UNC13D, MAGI2,
CCL27, SH2B3, PALM2AKAP2, TMEM258, TRPC6, OPRM1, NRK, H2AC19, SHROOM4, MUC6, MORC2, DDT, DMD, SCMH1, WNT10B, GNAZ, HPCAL1

Set: Genes Changed In Pons Of ATXN3-KI HET Mice GSE117605
Study: GSE117605
